Organism: Homo sapiens
Source: Harmonizome dataset Carcinogenome Chemical Perturbation Carcinogenicity Signatures
Set type: small molecule perturbation
Association: gene-small molecule perturbation associations by differential expression of gene following small molecule perturbation
Measurement: gene expression by L1000 assay

Increased expression (8):
PPARG MCOLN1 LRPAP1 RPP38 TNIP1 FZD7 NMT1 UPF2

Decreased expression (6):
CXADR S100P MT1X MRPS16 ERC2 PSMD10

Gene list: CRCGN015_HEPG2_48H:D09
2,4-dinitrotoluene 11.11 um perturbation at 48 h in HEPG2 (Carcinogenome)
